# CPC009 A549 6H-BRD-K82732294-10.0

Organism: Homo sapiens
Source: Enrichr library LINCS L1000 Chem Pert
Set type: genes differentially expressed after treatment with a drug or compound
Resource: https://clue.io/

Up-regulated or higher (88):
ANXA2P1, ANP32A, CENPC, ANKRD36BP2, SNCA, CYP2W1, DNAJC9, ARHGEF3, CALM1, ITGA4, TCERG1, KIRREL1, CCL25, DNAH9, CCL18, EIF2S2, MAIP1, CEP72, REG1CP, STXBP2, HEY1, TRIM13, MNAT1, HNF4G, AMACR,
SLC27A3, PTK2B, MELK, MVB12B, JUN, ATP1B2, COL4A3, ZNF586, COPZ2, OLFML2B, SMARCD2, PLK1, ELAC2, REX1BD, NREP, MPC2, C2CD5, DNTTIP2, PHGDH, MTERF3, C11orf71, CA14, HLF, DRD2, ELOVL6,
ASRGL1, CNTN1, CBLL1, HSP90B1, FBXW10B, MAN2B1, DYNC2LI1, BSPRY, AP2S1, EPOR, ESR1, CACNG4, RITA1, CACNG5, RRP1B, DICER1, CLDN7, GARRE1, C5, ADH5, CNGB3, CPA4, CDH3, NTRK2, FBXL12,
CNOT4, STIMATE, IGHM, UBE2C, ERG, COL8A2, KLHL21, HSPH1, GRM4, AAGAB, CCDC25, SH3BP5, JPT2

Down-regulated or lower (112):
ABAT, ABCA1, ABCC5, ACAA2, AFF3, AGL, AGPAT1, AKTIP, ALDH9A1, ALDOA, AMDHD2, APMAP, ATP2A3, ATP2B3, ATP6V1C1, ATXN1, AZGP1, B3GALT1, BAIAP2L2, BCAT2, BHLHE40, BIN3-IT1, BMAL1, BNC2, C6orf62,
CACNB2, CAPG, CARD10, CASKIN2, CCND3, CD164, CD24, CD58, CDC14B, CDC42EP4, CDKN1C, CHN2, CHP2, CLEC1B, CLPTM1, CNIH1, COPZ1, CPNE6, CTRL, DDX27, DNPH1, DPF2, DPY19L2P2, DRD1, DSN1,
DTNA, DUSP1, EHMT1, ENDOU, ENPP1, ETF1, FOXD2, FOXG1, GABRR2, GTF2E2, HAUS7, HAVCR1, HLA-DMA, HLA-DRA, HMG20B, HSPA13, HSPG2, IL16, IL17RC, ITCH, ITM2B, KCND3, KCNK5, KCNK7, KDSR,
KIF18B, KLK13, LDAH, LHCGR, LINC01565, LPCAT4, LPGAT1, MBNL1, METTL4, NALF2, NOC2L, NPAT, NR0B1, NR3C1, NRCAM, NRP1, NRTN, OR7A5, PCM1, PEA15, PGGT1B, PLEKHH3, PPIB, PPID, PPWD1,
PRKCI, PTPN13, PUS7L, PYY, RAB3GAP2, RPAP1, STAT3, TMEM230, XBP1, ZNF783, ZNHIT2, ZSCAN12
